Organism: Homo sapiens
Source: Harmonizome dataset Tahoe Therapeutics Tahoe 100M Perturbation Atlas
Set type: drug perturbation
Association: gene-drug perturbation associations by differential expression of gene following drug perturbation
Measurement: gene expression by RNA-seq

Increased expression (100):
- FHIT (fragile histidine triad diadenosine triphosphatase)
- IMMP2L (inner mitochondrial membrane peptidase subunit 2)
- CD36 (CD36 molecule (CD36 blood group))
- RAD51B (RAD51 paralog B)
- SLC2A1 (solute carrier family 2 member 1)
- LAMA4 (laminin subunit alpha 4)
- HMGA2 (high mobility group AT-hook 2)
- YWHAZ (tyrosine 3-monooxygenase/tryptophan 5-monooxygenase activation protein zeta)
- EGR1 (early growth response 1)
- EHBP1 (EH domain binding protein 1)
- EPHA2 (EPH receptor A2)
- RCOR1 (REST corepressor 1)
- HSP90AA1 (heat shock protein 90 alpha family class A member 1)
- CCSER1 (coiled-coil serine rich protein 1)
- EXOC4 (exocyst complex component 4)
- FERMT1 (FERM domain containing kindlin 1)
- PPP3CA (protein phosphatase 3 catalytic subunit alpha)
- NR4A2 (nuclear receptor subfamily 4 group A member 2)
- DSPP (dentin sialophosphoprotein)
- ITPKC (inositol-trisphosphate 3-kinase C)
- SNX9 (sorting nexin 9)
- BCL2L1 (BCL2 like 1)
- EZR (ezrin)
- NTSR1 (neurotensin receptor 1)
- CD9 (CD9 molecule)
- LOC102724023 (glutamine amidotransferase class 1 domain containing 3B)
- HSP90AB1 (heat shock protein 90 alpha family class B member 1)
- HDAC2 (histone deacetylase 2)
- PTPRG (protein tyrosine phosphatase receptor type G)
- FRAS1 (Fraser extracellular matrix complex subunit 1)
- ATP2A2 (ATPase sarcoplasmic/endoplasmic reticulum Ca2+ transporting 2)
- SEMA3B (semaphorin 3B)
- PHF14 (PHD finger protein 14)
- FLOT1 (flotillin 1)
- EEF1A1 (eukaryotic translation elongation factor 1 alpha 1)
- EIF4G2 (eukaryotic translation initiation factor 4 gamma 2)
- ZNRF3 (zinc and ring finger 3)
- PARD3B (par-3 family cell polarity regulator beta)
- GPHN (gephyrin)
- SKAP1 (src kinase associated phosphoprotein 1)
- NR4A1 (nuclear receptor subfamily 4 group A member 1)
- ITGB4 (integrin subunit beta 4)
- VMP1 (vacuole membrane protein 1)
- SEPTIN9 (septin 9)
- ANK3 (ankyrin 3)
- TUBA1B (tubulin alpha 1b)
- PTPRK (protein tyrosine phosphatase receptor type K)
- PARD3 (par-3 family cell polarity regulator)
- BPTF (bromodomain PHD finger transcription factor)
- DOCK5 (dedicator of cytokinesis 5)
- SPIDR (scaffold protein involved in DNA repair)
- OXR1 (oxidation resistance 1)
- FOXP1 (forkhead box P1)
- HSPA8 (heat shock protein family A (Hsp70) member 8)
- BIRC3 (baculoviral IAP repeat containing 3)
- CUX1 (cut like homeobox 1)
- ZFP36L1 (ZFP36 like 1 zinc finger CCCH-type)
- KLK10 (kallikrein related peptidase 10)
- FXR1 (FMR1 autosomal homolog 1)
- FAF1 (Fas associated factor 1)
- PATJ (PATJ crumbs cell polarity complex component)
- WAC (WW domain containing adaptor with coiled-coil)
- MTUS1 (microtubule associated scaffold protein 1)
- CCND1 (cyclin D1)
- SYNE2 (spectrin repeat containing nuclear envelope protein 2)
- UGGT2 (UDP-glucose glycoprotein glucosyltransferase 2)
- SFPQ (splicing factor proline and glutamine rich)
- POTEF (POTE ankyrin domain family member F)
- WWC1 (WW and C2 domain containing 1)
- EPS8 (EGFR pathway substrate 8, signaling adaptor)
- AK1 (adenylate kinase 1)
- PRKDC (protein kinase, DNA-activated, catalytic subunit)
- ATP5F1B (ATP synthase F1 subunit beta)
- NHSL1 (NHS like 1)
- ARL5B (ARF like GTPase 5B)
- EREG (epiregulin)
- FOSL1 (FOS like 1, AP-1 transcription factor subunit)
- ADGRA3 (adhesion G protein-coupled receptor A3)
- KMT2C (lysine methyltransferase 2C)
- NAALADL2 (N-acetylated alpha-linked acidic dipeptidase like 2)
- MBNL1 (muscleblind like splicing regulator 1)
- ANKRD11 (ankyrin repeat domain 11)
- SLCO1B3-SLCO1B7 (SLCO1B3-SLCO1B7 readthrough)
- PSMD14 (proteasome 26S subunit, non-ATPase 14)
- OSBPL10 (oxysterol binding protein like 10)
- TBC1D5 (TBC1 domain family member 5)
- LRP8 (LDL receptor related protein 8)
- CEP83 (centrosomal protein 83)
- TNS3 (tensin 3)
- MAML3 (mastermind like transcriptional coactivator 3)
- SH3RF2 (SH3 domain containing ring finger 2)
- EDAR (ectodysplasin A receptor)
- SRGAP1 (SLIT-ROBO Rho GTPase activating protein 1)
- PUM1 (pumilio RNA binding family member 1)
- CALR (calreticulin)
- PPP1R9A (protein phosphatase 1 regulatory subunit 9A)
- PPP2R5E (protein phosphatase 2 regulatory subunit B'epsilon)
- FAM120A (family with sequence similarity 120 member A)
- SCARB2 (scavenger receptor class B member 2)
- DIAPH3 (diaphanous related formin 3)

Decreased expression (100):
CD55, PTMA, TMSB10, IER3, RPLP1, RPS6, TPT1, RPL17-C18orf32, RPS19, HSPA5, RPL35A, ESYT2, NDRG1, TOP1, LMO7, RPS8, RPL26, ANXA1, RPL34, RPL37A, RPL9, RPL36, RPL23, RPL12, GAPDH,
RPS12, AREG, MT2A, GBE1, FTL, RPL11, RPS3, EIF1, LOC112694756, RPS4X, RPS21, GOLGA4, DSCAM, GDF15, CDPF1, RPL13A, FAM3C, S100A11, RPL27, TXNRD1, PHLDA1, ACBD3, RPS6KA3, RAB10, RPL7,
HSP90B1, LDHA, BRAF, SLC7A11, NAP1L1, IGFBP3, RPL31, HIVEP2, SQSTM1, RPLP0, RPS27A, KDM4B, RPS28, TAF1D, RPL5, ZMYM2, RPS27, RPL19, ASNS, GCLC, ATF4, ACTG1, PKM, CALU, RNF43,
GARS1, TTC3, KDM3A, YBX3, RPS17, ARRDC3, RRBP1, RACK1, COPB2, RPL35, FTH1, TRIO, NPM1, SLC5A3, PERP, RPS11, FNDC3B, UBA52, PGK1, NBAS, NAMPT, RPS24, RB1CC1, OGA, LAMB3

Gene list: Bisoprolol (hemifumarate)_SW48
Bisoprolol (hemifumarate) perturbation in SW48 cell line (Tahoe Therapeutics)
